Organism: Homo sapiens
Source: Enrichr library LINCS L1000 Chem Pert
Set type: genes differentially expressed after treatment with a drug or compound
Resource: https://clue.io/

Up-regulated or higher (19):
- INTS9 (integrator complex subunit 9)
- DNASE1L2 (deoxyribonuclease 1 like 2)
- NCR1 (natural cytotoxicity triggering receptor 1)
- SPICE1 (spindle and centriole associated protein 1)
- WASHC3 (WASH complex subunit 3)
- ZWINT (ZW10 interacting kinetochore protein)
- NRIP3 (nuclear receptor interacting protein 3)
- LOC145678
- PTMA (prothymosin alpha)
- NRXN2 (neurexin 2)
- TAPBPL (TAP binding protein like)
- TBC1D1 (TBC1 domain family member 1)
- CCND2 (cyclin D2)
- SMNDC1 (survival motor neuron domain containing 1)
- PTPN21 (protein tyrosine phosphatase non-receptor type 21)
- SIGLEC8 (sialic acid binding Ig like lectin 8)
- CTSL (cathepsin L)
- AASS (aminoadipate-semialdehyde synthase)
- PGAM1 (phosphoglycerate mutase 1)

Down-regulated or lower (23):
- ADH5 (alcohol dehydrogenase 5 (class III), chi polypeptide)
- AHNAK (AHNAK nucleoprotein)
- ANKRD36BP2 (ankyrin repeat domain 36B pseudogene 2)
- ARRB2 (arrestin beta 2)
- ASAP3 (ArfGAP with SH3 domain, ankyrin repeat and PH domain 3)
- ATP2B1 (ATPase plasma membrane Ca2+ transporting 1)
- AVL9 (AVL9 cell migration associated)
- CD8A (CD8 subunit alpha)
- CDHR1 (cadherin related family member 1)
- CLDN7 (claudin 7)
- CREBL2 (cAMP responsive element binding protein like 2)
- CRIM1 (cysteine rich transmembrane BMP regulator 1)
- CTRB2 (chymotrypsinogen B2)
- CYP3A43 (cytochrome P450 family 3 subfamily A member 43)
- DNASE1L1 (deoxyribonuclease 1 like 1)
- DYNC2LI1 (dynein cytoplasmic 2 light intermediate chain 1)
- EBAG9 (estrogen receptor binding site associated antigen 9)
- EDEM3 (ER degradation enhancing alpha-mannosidase like protein 3)
- FKBP4 (FKBP prolyl isomerase 4)
- GNAS (GNAS complex locus)
- GRIN2C (glutamate ionotropic receptor NMDA type subunit 2C)
- KLHL21 (kelch like family member 21)
- SZRD1 (SUZ RNA binding domain containing 1)

Gene list: CPC006 HA1E 6H-phenoxazine-10.0
